CRCGN008_HEPG2_24H:D02
Homo sapiens, Harmonizome dataset Carcinogenome Chemical Perturbation Carcinogenicity Signatures

tetrakis(hydroxymethyl)phosphonium sulfate 20.2 um perturbation at 24 h in HEPG2 (Carcinogenome)

Set type: small molecule perturbation
Association: gene-small molecule perturbation associations by differential expression of gene following small molecule perturbation
Measurement: gene expression by L1000 assay

Increased expression (57):
BACE2, VGLL4, CHN1, C2CD2, ADRB2, MLLT11, ATP11B, KCNK1, HLA-DMA, NOTCH1, STK10, ABHD6, SSBP2, CDC45, TXNRD1, UGDH, PRR15L, ABHD4, JADE2, CCNF, ADH5, TBP, ZNF589, MAPKAPK5, CNPY3,
GPATCH8, LPAR2, ABCB6, CCP110, DHRS1, TXNL4B, CREB1, SCFD1, KLHL9, CDK5RAP3, ST3GAL5, SIRT3, RNF130, CYCS, FCER2, KIF20A, APOM, NMU, STAP2, CD99, NEDD8, FAM117A, ANG, GNA15, GJB1,
MARCHF7, GALE, TAC4, FMO5, XPC, KRT5, NOSIP

Decreased expression (76):
- PCNA (proliferating cell nuclear antigen)
- LDHD (lactate dehydrogenase D)
- NGRN (neugrin, neurite outgrowth associated)
- CD320 (CD320 molecule)
- TLCD3A (TLC domain containing 3A)
- ZNF586 (zinc finger protein 586)
- HERPUD1 (homocysteine inducible ER protein with ubiquitin like domain 1)
- RPIA (ribose 5-phosphate isomerase A)
- CCNB2 (cyclin B2)
- LOC124907782 (dual specificity protein phosphatase 22)
- FASTKD5 (FASTK mitochondrial RNA regulator 5)
- FGFR4 (fibroblast growth factor receptor 4)
- SLC7A5 (solute carrier family 7 member 5)
- SPAG4 (sperm associated antigen 4)
- MAPK13 (mitogen-activated protein kinase 13)
- CCNB1 (cyclin B1)
- LSM6 (LSM6 homolog, U6 small nuclear RNA and mRNA degradation associated)
- ZNF274 (zinc finger protein 274)
- SCAND1 (SCAN domain containing 1)
- LSM1 (LSM1 homolog, mRNA degradation associated)
- CRK (CRK proto-oncogene, adaptor protein)
- ZNF304 (zinc finger protein 304)
- ZNF134 (zinc finger protein 134)
- TXNDC9 (thioredoxin domain containing 9)
- CCRL2 (C-C motif chemokine receptor like 2)
- GRIA4 (glutamate ionotropic receptor AMPA type subunit 4)
- ZNF606 (zinc finger protein 606)
- IL18R1 (interleukin 18 receptor 1)
- GCC1 (GRIP and coiled-coil domain containing 1)
- CASP7 (caspase 7)
- NXT1 (nuclear transport factor 2 like export factor 1)
- RAI14 (retinoic acid induced 14)
- ZNF343 (zinc finger protein 343)
- TNIP3 (TNFAIP3 interacting protein 3)
- LDB3 (LIM domain binding 3)
- LAMA5 (laminin subunit alpha 5)
- SLC2A4 (solute carrier family 2 member 4)
- ANKRD2 (ankyrin repeat domain 2)
- BMP4 (bone morphogenetic protein 4)
- PGAM2 (phosphoglycerate mutase 2)
- CYP24A1 (cytochrome P450 family 24 subfamily A member 1)
- DGKI (diacylglycerol kinase iota)
- CDS2 (CDP-diacylglycerol synthase 2)
- CASQ2 (calsequestrin 2)
- MRPL48 (mitochondrial ribosomal protein L48)
- DFFA (DNA fragmentation factor subunit alpha)
- CDPF1 (cysteine rich DPF motif domain containing 1)
- TMC7 (transmembrane channel like 7)
- KCNH1 (potassium voltage-gated channel subfamily H member 1)
- MYOM1 (myomesin 1)
- CDC25B (cell division cycle 25B)
- THSD4 (thrombospondin type 1 domain containing 4)
- TIMM17B (translocase of inner mitochondrial membrane 17B)
- KCNJ9 (potassium inwardly rectifying channel subfamily J member 9)
- CD200R1 (CD200 receptor 1)
- THAP1 (THAP domain containing 1)
- DEFA3 (defensin alpha 3)
- TIMM8A (translocase of inner mitochondrial membrane 8A)
- SNRPB2 (small nuclear ribonucleoprotein polypeptide B2)
- LMF1 (lipase maturation factor 1)
- PANK2 (pantothenate kinase 2)
- PTPRR (protein tyrosine phosphatase receptor type R)
- HCLS1 (hematopoietic cell-specific Lyn substrate 1)
- MAVS (mitochondrial antiviral signaling protein)
- PFKFB3 (6-phosphofructo-2-kinase/fructose-2,6-biphosphatase 3)
- ANKRD1 (ankyrin repeat domain 1)
- PMP2 (peripheral myelin protein 2)
- SCN1B (sodium voltage-gated channel beta subunit 1)
- FICD (FIC domain protein adenylyltransferase)
- TUBB6 (tubulin beta 6 class V)
- CCL7 (C-C motif chemokine ligand 7)
- HDAC6 (histone deacetylase 6)
- ZNF551 (zinc finger protein 551)
- ZNF778 (zinc finger protein 778)
- SFT2D2 (SFT2 domain containing 2)
- DEFA4 (defensin alpha 4)
